BRD-A15079084_phorbol-12-myristate-13-acetate (PMA)_MDST8_6.0_h_10.0_um
Homo sapiens, Harmonizome dataset LINCS L1000 CMAP Signatures of Differentially Expressed Genes for Small Molecules

Set type: small molecule perturbation
Association: gene-small molecule associations by differential expression of gene following small molecule perturbation
Measurement: gene expression by L1000 assay

Increased expression (139):
SLC2A3 PTPRE FYN MAP4K4 IL1R1 S100A11 SORBS2 SOD2 DDIT4 CXCL3 PTPN12 JUNB IER3 IFITM1 STC1 CEMIP SLC5A3 PSD3 CCNG2 ABCA1 HMOX1 GREM1 PRG2 MMP7 SAT1
JAG1 SELENBP1 SERINC5 PPP1R15A CADM1 MMP12 G0S2 TCIM TXNRD1 SLC19A2 CPM PNP GULP1 CD9 SLC30A1 CXCL5 LIMS1 CSGALNACT1 GBE1 IL1B RRP8 TMEM243 LIF USP6NL SREBF1
STK17A EGR3 RPS11 RGCC CCNA1 NR4A2 DNAJB9 CTSB COL4A5 SCPEP1 WIF1 STC2 CLEC2B HAPLN1 AMPD3 TOP1 TNIP1 MAFF IL13RA2 VGLL4 CA2 FAM171A1 SERPINA3 AREG DUSP6
INHBA GSN NFIL3 SLC39A8 PFKFB3 TPBG TRIB1 ICAM1 TPSAB1 GLRX PLAUR MT1H S100A12 TNFAIP6 NDRG1 TGFBR2 MT1G GPER1 PPBP CHI3L1 MT1F IL6 MMP9 CXCL8 UFM1
MYO6 CREM PLIN2 WFDC2 STK38L CAPZA2 SUSD6 DUSP4 BCL6 HCAR3 CD44 BTG1 CSF2RB RIPK2 LRRFIP1 PTGS2 NRCAM CD55 PLCB1 KYNU IL1RN CDK17 CXCL1 LTF MT1X
1060P11.3 MYO10 SLC31A2 ARL4C HK2 SGK1 SCML1 BCL2A1 NPC1 FCER1G LHFPL2 NPTX2 MMP14 HERPUD1

Decreased expression (101):
GTSE1, PPP2R5E, SRSF7, UBE2G2, LUM, HMGB2, SKP2, GADD45B, MSH2, TMEM97, DHRS2, MCM5, COL1A2, PRC1, COL4A3, CAD, CDC6, VPS28, SCN3A, MATN2, CCNA2, MCM2, HMGCS1, SHCBP1, BEX1,
CCNE2, DTL, PARP2, GBP1, KCNJ16, PSPH, GATM, OLFM1, GALE, H3-3B, CXCL14, GATA3, DLGAP5, TRIP13, POSTN, COL6A3, KRT7, ACTA2, KIF20A, SQLE, FEN1, CCND2, PEG10, NUP85, FLRT2,
LAPTM4B, CX3CR1, CD24, CDC7, CDH11, NFIB, FSTL1, GINS1, GJA1, MCM6, PBX3, TRIM14, RRM2, CDC25A, PLK2, GALNT11, RFC4, C7, COL3A1, DONSON, TIMM9, COL1A1, GRWD1, ERBB2, ZWINT,
GINS2, KDM5D, AP2M1, TRBC1, EIF1AY, PALLD, SDC1, VDAC3, ADH1B, TAGLN, RFC2, CDH6, REEP1, MRPS7, DDX3Y, CALD1, TACC3, MCM4, UNG, TRAPPC3, TPM1, JPT1, FDXR, LIG1, MCM3,
H2AX
